Gene set: Warm Sensor Trpm2 Hyperthermia GSE113954 1
Species: Mus musculus
Database: Enrichr library RNAseq Automatic GEO Signatures Mouse
Study: GSE113954
Set type: genes differentially expressed between conditions of a GEO RNA-seq study

Up-regulated or higher (250):
1700024J04Rik, AC149090.1, Adamts18, Adarb2, Adcy10, Adcy2, Adgrg2, Adhfe1, Adm, Adnp, Aff2, AI593442, Alg10, Aloxe3, Amer2, Ankfn1, Ankrd55, Anks1b, Ano4, Arhgef3, Arid3a, Arid5b, Ark2n, Arl4a, Asah2,
Ate1, Atg4a-ps, Atm, Atp7a, AW551984, B230307C23Rik, BC005561, BC021891, Btbd7, Ca5b, Cadps2, Ccdc160, Ccdc81, Ccdc87, Cd59a, Cdcp1, Cdk5rap1, Cdkl1, Cdr2, Cep85l, Cfap161, Cfap46, Cfap47, Cfap65, Chd9,
Prn, Cmbl, Cntn5, Cntn6, Cntnap3, Cobl, Col25a1, Col8a1, Coq10b, CR974586.6, Csgalnact1, Csmd1, Cubn, Cxcl15, Dcbld2, Dcdc2a, Dchs2, Desi2, Dmrtb1, Dnah6, Dnah7b, Dynlt1b, Dynlt1c, Dzank1, Edn1,
Eogt, Epb41l4b, Epha10, F13a1, Fam13b, Fam184a, Fam81a, Fcgr1, Fgd5, Fndc1, Folr1, Foxp2, Frmpd4, Fzd3, Gabra3, Gabra5, Gabrb1, Gabrb2, Gabrg1, Gabrg3, Gad1, Gbx2, Gfra1, Gm11400, Gm12397,
Gm12693, Gm13033, Gm14760, Gm20691, Gm28036, Gm5113, Gm7334, Gm7902, Gm9762, Gpr63, Gstt2, Gucy1b1, H2-T10, H2-T27, Hace1, Hapln4, Ice1, Idi1-ps1, Igtp, Irs4, Isl1, Itga8, Kcnj8, Kif3a, Klhl10,
Klhl11, Klhl13, Krt222, Lcor, Lhx8, Lin28b, Lrrc26, Lrrc71, Man1a, Me3, Miga1, Myh11, Myo1d, Nalcn, Ncam2, Ncoa3, Ndn, Neto1, Nnt, Nova1, Nr2c2, Nrxn3, Ntmt2, Nxpe4, Oprm1,
Otx2, Ovgp1, Papln, Parp8, Pcdha3, Pcdha6, Pcdhac2, Pcdhb12, Pcdhgb8, Pde1a, Pde4b, Pde4d, Pdgfra, Peg10, Pid1, Pik3c3, Pik3r3, Pisd-ps1, Pisd-ps2, Pkd1l1, Plcxd3, Plek, Plek2, Potefam3d, Ppargc1a,
Ppfibp1, Ppp1ccb, Prkcz2, Ptch1, Ptchd1, Ptpn3, Rapgef5, Rarb, Rbms1, Rbms3, Rcor1, Resp18, Rgs10, Rgs4, Rgs7, Rims1, Rims2, Ripor2, Rit2, Rorc, RP23-325D10.3, RP24-267I21.3, Rps6-ps4, Rreb1, Rufy4,
Samsn1, Sash1, Scn9a, Sesn3, Sgk1, Spp1, Shh, Shroom2, Six6, Slc13a4, Slc17a8, Slc41a2, Slc44a5, Sms-ps, Snhg11, Snx30, Spag16, Spag6l, Spx, Strip2, Susd1, Syt13, Polk, Thbs2, Thsd7a,
Timp4, Tmem181a, Tmem181b-ps, Tmem255a, Tnfaip2, Tpd52l1, Trpc5, Trpm3, Ttc21a, Ttpa, Usp12, Vsnl1, Wdfy1, Ywhaq-ps3, Zfhx3, Zfp345, Zfp366, Zfp445, Zfp551, Zfp871, Zfp955b, Zic1, Zic3, Zic4, Zmat4

Down-regulated or lower (250):
2310009B15Rik, 2310011J03Rik, 3110053B16Rik, 4930507D05Rik, 4930523C07Rik, 9930012K11Rik, A330017A19Rik, A730015C16Rik, AA986860, Abca7, Abcc8, Abtb1, AC087559.3, Acot2, Adamts8, AIM1, Aim2, Akr7a5, Amelx, Arhgef19, Arrdc2, Ass1, Bmf, Bmp8b, Bpifc,
Btg3, Ccdc12, Ccdc134, Ccdc63, Ccdc9, Cchcr1, Ccl21d, Ccnq, Cd68, Celsr1, Chrnb1, Chst7, Cmtm7, Cntn2, Coq8b, Cox4i2, Cox5a, Cpne1, Creb3l4, Crybb1, Csf2rb2, Cyp26b1, Cyp2d22, D17H6S53E, Dct,
Ddi2, Dnah14, Dnd1, Draxin, Duxbl1, Eln, Emid1, Emx1, Entpd4b, Eomes, Epop, Ercc1, Exoc3l4, Fam209, Fezf2, Fgfr1, Flrt1, Fosl2, Frzb, Fzd7, Garin5a, Gas1, Gfap, Gipr, Gm10548,
Gm10600, Gm12993, Gm13237, Gm13301, Gm13302, Gm13736, Gm14018, Gm14322, Gm14324, Gm14667, Gm16072, Gm16216, Gm16253, Gm16867, Gm17081, Gm17084, Gm20431, Gm20605, Gm20715, Gm20878, Gm21960, Gm21992, GM26602, Gm26920, Gm28042,
Gm3002, Gm37313, Gm4294, Gm45105, Gm5464, Gm5859, Gm6473, Gm6565, Gm8186, Gm8797, Gm9958, Gnb3, Guca1b, Gypa, H1f0, H2ac13, H2ax, Herc6, Hirip3, Hmgb1-ps2, Hmgb1-ps3, Hopx, Hpse, Hs3st3b1, Htra1,
Icosl, Ifitm2, Ifitm7, Igsf8, Iqck, Irf3, Itga2b, Jchain, Josd2, Kcnh3, Kctd14, Krt10, Krt7, Lamtor4, Ldaf1, Leng9, Lgals3, Loxl1, Ly6g6e, Macrod1, Mblac1, Mc4r, Mcub, Mdga1, Mmd2,
Mnmip1, Mpc1-ps, Mrps34, mt-Nd3, Mtfr2, Mybpc1, Myh14, Neil2, Nes, Neurog2, Nfatc4, Nfix, Nfkbil1, Nhlh1, Nmral1, Nmrk1, Nostrin, Npas1, Nptx1, Nudt14, Nudt18, Nxph4, Ocel1, Olfml2b, Otud7b,
Pagr1a, Pam16, Parp4, Pdlim3, Pgcka1, Phospho1, Plac9, Plscr4, Pnliprp1, Polg2, Polr2l, Ppp1r10, Prx, Pskh1, Ptafr, Ptx3, Rbm24, Rec8, Rlbp1, Rnaseh1, Rnf135, RP23-389K5.5, Rpl28, Rprml, Rpusd3,
Scarf2, Sfxn5, Sirt4, Slc10a2, Slc16a11, Slc17a7, Slc17a9, Slc2a6, Slc43a1, Slc4a1, Smim24, Sp6, Spata31f1a, Spsb1, Sstr2, Taf15, Tagap, Tefm, Thrsp, Thtpa, Tifab, Timp1, Tmed1, Tmem204, Tmem35b,
Tmt1a, Tnfaip8l2, Tnfrsf11b, Tnfrsf1b, Tnfrsf4, Tnfsf13, Trpc2, Trpv4, Tsacc, Tstd1, Tuba1c, Tyrobp, Unc13d, Uqcc3, Vash1, Vgll4, Vwa7, Vwf, Wnt8b, Wnt9a, Zbtb42, Zfp691, Zfp703, Zfp839, Zfp969
